# GSE148997 PBS-vs-FGF19WT Mm Liver

Organism: Homo sapiens
Source: Enrichr library Diabetes Perturbations GEO 2022
Set type: genes differentially expressed in disease samples or models against controls
Resource: https://appyters.maayanlab.cloud/#/Gene_Expression_T2D_Signatures

Up-regulated or higher (162):
A1BG, ABCC3, ABI3BP, ABLIM2, ADAMTSL2, ADRA2B, AKR1D1, ALDH1B1, ANKRD33B, ANKRD55, APOA5, AQP4, AQP8, ARG1, ARHGEF16, ASPG, ASS1, ATRNL1, BDH2, BGN, BHMT, BMP10, BMP5, BMPER, C9,
CACNG7, CADM3, CD207, CD3E, CDH15, CDH19, CHRM3, CIDEA, CIDEC, CLEC4F, CLSTN3, COL13A1, COL14A1, COL27A1, COLEC10, COLEC11, CPS1, CRYL1, CSRP3, CYP46A1, CYP8B1, DCN, DCT, DEFB1, DPT,
EDA, EDNRA, EFEMP1, EFNA5, ELOVL3, ENPP6, EPB41L3, EPHB2, EPS8, ERBB4, ETNPPL, FAM131C, FAM171B, FAM229A, FBLN5, FBXO40, FMOD, FOLH1, GAS1, GAS2, GDF10, GDF2, GEM, GLDC, GLS2,
GNAI1, GNMT, GPR12, HAMP, HGF, IGF1, IGSF10, IL34, IL4I1, JCHAIN, KYNU, LAD1, LAMA1, LHX2, LMTK1, LRAT, LRIT1, LRIT2, LRRC4C, LRTM1, LUM, LYVE1, MAMDC2, MAPT, MARCO,
MFSD2A, MMD2, MMP7, MOGAT1, MPPED1, MSLN, MUSTN1, NDN, NGFR, NNMT, NTN1, NTRK2, OBSL1, OLFM3, OMD, ORM1, ORM2, OSBPL3, OSBPL5, PAM, PAMR1, PCK1, PDGFRA, PIGR, PLCE1,
PLIN4, PLVAP, PRELP, PTH1R, RAET1E, RARRES1, RGS5, RSPO3, SAA1, SAA2, SCUBE1, SDCBP2, SDS, SDSL, SLC15A5, SLC25A47, SLC2A5, SNTG2, SOD3, SPARCL1, SYT9, TCF21, TCHH, THEMIS, THRSP,
TIMD4, TLR5, TMEM100, TNFRSF11B, TNXB, TPBGL, UGT3A1, UPP2, VIPR1, VSTM4, WFDC1, WFDC2

Down-regulated or lower (209):
TROAP, NHS, CAPN3, ADAM32, PROM1, KIF20A, ATP6V0A4, PDE1C, BTG3, CENPF, TRAIP, TUBA8, IGFBP6, CACNA1C, ASNS, FAM110B, PRIMA1, LDHB, SLC1A5, ADAMTS17, MEOX1, CKAP2, PGC, TMC5, CCNA2,
FBLN1, GALNT18, CCSAP, FST, CCNB2, TRANK1, DUSP4, CDCA5, SLC16A8, MIOX, BLNK, WIF1, DISP1, TMEM54, CHRM1, PRC1, GPC3, FRMD7, ABCC4, REEP1, PARPBP, MELK, ATP1A2, SPIRE2, DNER,
ITM2A, CFAP44, KLHL23, SCN8A, CRYBB1, ADM2, AVPR1A, ALDH1A2, ELN, CCDC85B, PDGFRL, NCAPG, DDX25, GLP2R, MT3, PBK, NTNG1, TTK, DLX4, TSHR, SLC7A5, ATP6V0E2, AXIN2, ADCY1, IGFBP1,
IGF2, DEPDC1B, HESX1, HSD3B1, NKD1, CALML4, NPC1L1, EGR1, SCN4B, AFP, PNLIPRP1, PNLIPRP2, HYDIN, ARHGAP8, PLAT, LYSMD2, STARD6, MPZL1, KCNV2, PLPPR1, CDC25C, CDH1, MST1R, SACK1D, RPRM,
TPX2, NDC80, CLMP, CAPN11, PRND, WNT6, AEBP1, NUF2, CPE, ATP10A, LRRC55, KRT25, PLA2G2A, CCNB1, CKAP2L, CHD5, MEP1B, TLR1, ADGRF1, ISYNA1, RACGAP1, GREB1, PRR18, THSD4, BEST1,
SPAG5, PROM2, NCAPH, VPREB3, PSAT1, MMP24, STC1, NKAIN4, POU3F1, MKI67, CIB2, APLP1, GLDN, ANLN, SMIM3, PHGDH, PLK1, CDCA2, MSANTD3, TRIB2, PSRC1, GSTM3, PKP1, IGFLR1, FAM222A,
ADAM2, SFRP2, AURKB, WNK4, DLGAP5, ELOVL7, SLC1A4, DLK1, BMP8B, ASCL4, ARNT2, SCARA5, HEPACAM, APCDD1, SAPCD2, TNFSF13, NRAP, RASGRF2, MAL, FOXRED2, L3MBTL1, NPTX1, MEP1A, IPCEF1, MXD3,
VIL1, SLC7A9, RBP2, GDPD2, SLC47A2, DIAPH3, LEF1, CDC20, SORT1, IRX1, STK26, RTL1, SCN5A, CDK1, SEMA3C, CDKN3, TRIM16, TRIM59, IQGAP3, KNSTRN, COX6A2, CD200, PLA2G5, PRR11, ZAN,
CCDC149, INPP5J, TBX4, BEX1, CACNA1B, KNTC1, UBE2C, TMEM229A, KIF18B

Study: GSE148997
